Gene set: IRF2
Species: Homo sapiens
Database: Harmonizome dataset LINCS L1000 CMAP CRISPR Knockout Consensus Signatures
Description: interferon regulatory factor 2. IRF2 encodes interferon regulatory factor 2, a member of the interferon regulatory transcription factor (IRF) family. IRF2 competitively inhibits the IRF1-mediated transcriptional activation of interferons alpha and beta, and presumably other genes that employ IRF1 for transcription activation. However, IRF2 also functions as a transcriptional activator of histone H4. [provided by RefSeq, Jul 2008] (NCBI Entrez Gene Database, 3660)
Link: https://ncbi.nlm.nih.gov/gene/3660
Set type: gene perturbation
Association: gene-gene associations by differential expression of gene A following perturbation of gene B
Measurement: gene expression by L1000 assay

Increased expression (250):
SSBP2, NFATC3, PTGS2, FLRT3, CEP15, PBX3, SMC1A, AUTS2, SCGB2A1, MAL, WDR7, FABP5, MYH10, ATP8B1, ZIC1, CHGB, GAPDH, LAMP3, CLEC11A, ATP6V1D, OXTR, ZNF160, DYNLL1, SPRY2, THBS2,
IGLL1, ARID4A, HSPA8, CYP4B1, PTPRN2, COG7, PEG3, THBS4, SRPX, ADGRL2, SLPI, HOXC6, ASS1, BEX4, ITGA4, CRK, CHRNA3, NSG1, PUDP, ANGPT1, MX1, UCHL1, KLF6, TYRP1, GNAQ,
NPIPB3, DLK1, FAR2, QPRT, TUBB2B, ADCY1, CYFIP2, RRAGD, ISG15, TMSB15A, HOMER1, MEN1, MRPS16, DDX11, ZMAT3, GCH1, KRT23, HSPA1A, CYP1A1, ITM2A, NCALD, SCGB2A2, BPIFA1, P2RX5, TFPI2,
ZNF721, SMYD2, OGFOD1, PROM1, PCSK1N, ABCC5, NEFM, SYNGR3, NEFH, SKAP2, CTDSPL, AKAP12, TPBG, SCNN1B, ACTA2, MT1E, LEF1, SCG5, CXCL8, ADGRF5, GINS2, NUP210, SNX11, RELN, C7,
G0S2, DNTT, FRMD4B, ATP8A1, COX5A, MGP, UQCRH, DTX4, GUSBP3, RET, STMN2, SORL1, SPRY4, ADM, MMP9, PEG10, PLIN3, HAUS2, RETREG1, MT1HL1, CRABP2, SLC2A3, VPREB1, LGALSL, TIMM8B,
GNAS, ATF3, TREM1, PITX3, TFPT, OGDHL, INA, ATP5F1E, BEX1, FABP4, NRN1, PRR11, ALOX15B, CXADR, THBS1, FOXD1, LMCD1, SYT1, MUC5AC, COLEC11, RPS6KA2, RPS25, TIMM9, PLCXD1, STS,
CCDC6, MT1F, SV2A, MGMT, SMS, ELL2, RNF125, MYCN, TM4SF1, TTC39A, LRRN3, RASGRP3, ATP5MG, ATP2C2, FMO2, MYBL2, TAOK1, LAMP5, RSL1D1, BCL11A, UBFD1, MYH11, PLLP, SYBU, DIP2A,
F2RL1, HOMER2, KIF3B, BARD1, GBE1, RGCC, UGCG, CDH6, LBH, STK10, STEAP3, LAT2, MEIS1, BCAT1, ZNF669, KLF7, RIMBP2, AAMDC, VPS4B, RAB6B, IRX5, MMP1, ABHD5, SEPTIN6, FOSB,
TENT5A, NOLC1, SERPINH1, ZNF652, TRIM29, ICA1, TWIST1, PECR, UCP2, FBXW12, MAP9, SKAP1, SNCA, ABHD2, LCN2, LOC283683, HSPA6, TPX2, ASAP2, EPRS1, SLC6A14, CTSC, ANO10, AQP3, ZNF611,
MT1H, EMP2, PTDSS1, B3GNT2, TAGLN3, SLIRP, HS3ST2, SASH3, DMAC2L, FXR1, CLDN5, BLTP2, SNRPD1, COL6A3, GMFG, ZNF93, MT1X, DNM1L, PCOLCE, FOLR1, TCF7, NRIP3, ZMYND8, CYB5A, CFDP1

Decreased expression (249):
DNAJA3 JCHAIN VCAM1 TMEM158 WASHC4 OLFM4 MET EIF5A HNMT AKR1C3 TMEM176B CXCL11 CXCL10 SOX9 PMP22 GJA1 TNS3 GBP1 GZMB EMP3 STXBP2 SERPINB9 MTMR11 ZDHHC6 EIF1AY
CXCL9 CXCL13 C1S PLPP3 SRC LUM SPOCK1 PAPSS1 RIN2 CTSB TBX3 SH3BGRL RXRA PTCH1 HPGD CHKB ARNT2 C1QA CHPT1 SLC16A1 DIPK1A NFE2L3 MAGEB2 GSAP SUB1
MMP11 KCNN4 KDM5D CAV1 TNFSF10 SLC30A1 ADAMDEC1 HEY2 NME3 METRN CHN1 EPHX1 CTSH HLA-DQA1 AXL DLD S100A10 CEBPB ASPH TGM2 PDE4B H1-0 GPX1 SCRG1 TYMP
CSGALNACT1 TPM2 ALDH1A1 TPSAB1 PPP1R3C TCF7L2 FAM13A FADS3 BPGM TMEM176A MMP12 BSG SLC2A5 REG3A MEX3D NKG7 GNLY ALDH2 CD40 LOXL2 AMDHD2 LGR5 HHEX ADAM9 GATM
FOXF1 C1R CPA3 GCLC GZMA TMEM259 CLDND1 RUBCNL IL10RA P2RY14 EDRF1 TMEM106B TPD52 TPST2 EREG CKAP4 ADIRF PLAU MARCKS AMIGO2 STAT4 ORC1 ANKRD10 AKR7A2 TGFBI
SLC39A14 G6PD IDO1 CHST2 CNN3 ITGA6 ENPP2 PLA2G7 SRGN TNFAIP2 MTCL1 CBR4 SLC7A5 PSMD3 SLAMF7 WNT5A FNDC3B GNA11 CLCN3 PDLIM4 TFEC ZBTB18 C1QB NLRP2 TLR3
FCER1G RTL8C NBL1 SPINK4 ALDH4A1 IL7 P3H2 CCN3 DUSP5 KRAS IL2RB SATB2 ZHX2 TESK1 CENPB CALD1 PTPRD DAB2 IGFBP1 PLAAT4 GPRC5B MSX1 SOD2 COL6A2 IL33
GZMK SLC38A1 FUCA1 SDF4 SLC22A5 UBE2M TMEM165 CCNB1 TM9SF3 ISLR CSRP3 LGALS13 SERPINE2 SNCAIP SPINK1 PRF1 CSF2RB TFPI ACADVL LEPR GRINA MOCOS CA2 EZR PITX1
GCNT1 NACC2 AKR1B1 PHYH ATXN10 RNF146 TGFB1 GBA1LP LTBP2 ST13 SLC6A8 SDC3 WTAP LGALS3 ALOX5 BRD1 APOBEC3G ID1 TBL1X PLOD2 CFB NOTCH2 RELB ENPP4 DRAM1
SI PBX1 NSMF ARHGAP12 GRIA2 AKR1B10 NCOA2 BTG1 FBLN1 COL5A1 IL32 CPS1 HDHD5 ACSL5 SH3GLB2 ACSM3 GNG11 KLHDC2 SERPINB5 TMEM184B SRD5A1 GLUD1 BIRC3 DAPK1
